Set: Icariin
Species: Homo sapiens
Database: Enrichr library LINCS L1000 Chem Pert Consensus Sigs
Set type: genes differentially expressed after treatment with a drug or compound
Resource: https://maayanlab.cloud/sigcom-lincs/#/Download

Up-regulated or higher (247):
A2M, ACP6, ADAMTS1, ADARB1, ADO, AGAP1, AKAP7, ALG8, AMACR, AMIGO2, ASPN, ASRGL1, ASXL2, ATF5, BAX, BCHE, BHLHE41, BNC2, BORA, BST2, BTG2, BZW2, C7, CADPS2, CALB1,
CCNA2, CCNB1, CCNB2, CCP110, CCR2, CCR5, CD8A, CDC42EP3, CDCA3, CDK1, CDKN1B, CEBPZ, CENPF, CENPN, CENPU, CES1, CFH, CHN2, CHORDC1, CIAPIN1, CLEC11A, CLNS1A, CMC2, CNN1, COG7,
COL4A5, COL4A6, CTPS1, DDX3Y, DHRS11, DLGAP5, DNAJA1, DONSON, DZIP1, EGR2, EIF1AY, EIF4A3, EML4, ENO2, EPCAM, FABP1, FAM111A, FANCL, FAP, FEN1, FERMT1, FKBP11, FOSL2, FOXF2, GAB2,
GART, GAS6, GGCT, GOLGA8A, GPNMB, GPR183, GPX2, GRAMD2B, GZMB, GZMH, GZMK, HAT1, HEATR3, HLA-DPB1, HMGB2, HMMR, HNRNPA2B1, HNRNPAB, HSPA8, HSPH1, HTR2B, IDH3B, IFI16, IFNG, IGF1,
IGFBP1, IL1R1, IL2RB, IPO13, IRF4, ITPA, JCHAIN, JMJD6, KCNN2, KCTD12, KDM3A, KDM5D, KIAA0753, KIF14, KIF15, KLHL23, KLRK1, KMO, KMT5B, KPNA2, KRT18, KRT20, KRT7, LAMC2, LARS2,
LDHB, LMNA, LPXN, LUM, LY96, MAF, MAGEA3, ME3, MECOM, MFAP2, MKI67, MKNK1, MLXIP, MMP10, MOK, MOXD1, MPZL2, MRPS30, MS4A6A, MSANTD2, MSH2, MTG1, MYH10, MYH11, NAA40,
NARS2, NOP56, NR2F1, NR2F2, NUAK1, NUDT4, NUP37, NUSAP1, OXA1L, P4HTM, PAK1, PBK, PBX1, PCLAF, PCNA, PDGFRA, PFKP, PLK1, PLN, PNMA8A, PNN, PODXL, POU2AF1, PRKCH, PRL,
PRNP, PTGER4, PTPRD, PURA, PWP1, PWP2, RACGAP1, RAD51, RBFOX2, RBM4B, RFC2, RGS1, RIN2, RNF144A, RPS4Y1, RRM2, RSRP1, RUNX3, SEMA3C, SERPINE2, SERPINF1, SFRP1, SHROOM2, SKP2, SLC23A2,
SLCO2B1, SNRPB, SOAT1, SOX13, SPAST, SPATS2L, SPC25, SPINK1, SRGN, SRSF7, STEAP1, SULF1, SUZ12, SYNCRIP, TASOR, TCF21, TDP1, TFCP2, TFRC, TGFBR2, TGM2, THAP12, TIA1, TIAM1, TIGAR,
TLR4, TNFRSF17, TOP2A, TOX3, TPX2, TRIB2, TRIM44, TRIP6, TSEN2, TSPAN6, TSPAN8, TYMS, UPK1B, UPK3B, USP9Y, WFDC1, WT1, YLPM1, ZBTB38, ZCCHC14, ZNF589, ZWINT

Down-regulated or lower (238):
ABHD2, ABLIM1, ACAP2, ACTA1, ACTB, ACTC1, ADM, ALDH1A1, ALDH2, ALOX15B, ALOX5, ANGPT1, ANGPTL2, ANGPTL4, APLP2, APOBEC3A, AQP1, AQP3, ARHGAP29, ARPP19, ASNS, ATP6V1G1, AZGP1, AZU1, BAALC,
BLVRB, CA12, CA2, CALML5, CALR, CAPNS1, CCNG2, CD164, CD36, CD40, CD55, CDKN1C, CEACAM5, CEACAM6, CEBPG, CERS4, CFD, CHI3L1, CHI3L2, CHST15, CLU, CNN3, CNPY3, COCH, COL2A1,
COX6B1, CPS1, CRABP2, CRISP3, CST3, CSTA, CXCL14, CXCL2, CYB5A, CYTL1, DBP, DCLK1, DDIT4, DDX10, DDX3X, DEFA4, DGKD, DKK1, DLK1, DNAJA3, DSG3, E2F2, ECHDC3, EIF2S3, EIF5A,
ELANE, ELOVL5, FABP4, FBN2, FBXL12, FGF13, FKBP1B, FSD1, FSTL1, FYB1, G6PD, GAL, GALC, GATM, GCH1, GDF15, GLUL, GMPR, GRN, GSTM3, GSTP1, HBB, HBD, HMGCS1, HNRNPL,
HOXC6, HSPB8, ICAM2, IDO1, IFI27, IFI6, IGFBP2, IGFBP5, IKZF1, IL1RN, ISG20, ITGA6, ITPRID2, JAM3, KDM6A, KLF13, KLF2, KLF7, KLF9, KRT1, KRT16, LARP6, LOX, LPAR1, LRP2,
LTF, LY6D, MALL, MAP7, MARCKSL1, ME1, MGAM, MID1IP1, MKNK2, MME, MMP9, MT1G, MT1H, MT1M, MT1X, MT2A, NBEAL2, NEBL, NFAT5, NFKBIA, NNMT, NPTX2, NTRK2, NUPR1, OLFML2A,
ORM1, OSR2, PBXIP1, PDZD8, PDZK1IP1, PENK, PHKA1, PLAAT3, PLD3, PLEKHF2, PLPP3, POLR2I, PRKAR2B, PRSS8, PRTN3, PSAP, PTX3, RCAN1, REG1A, RET, RETREG1, RGS4, RHCG, RHOBTB3, RNASE2,
RND3, RNF167, RRAGD, RTN2, RUFY3, S100A10, S100A8, S100A9, S100P, SAT1, SCAND1, SCG2, SCGB1D2, SCGB2A1, SCGB2A2, SCPEP1, SELENOW, SERF2, SERHL2, SERPINA1, SERPINB1, SERPINB5, SERPING1, SLC2A5, SLC31A2,
SMC1A, SMPDL3A, SOX9, SPINK5, SPRR1B, SSR4, SST, STAG3, STC2, SURF1, SYBU, TAF10, TBC1D9, TBCB, TCF7, TCL1A, TENT5A, THBS4, TM7SF2, TMEM147, TMSB15A, TNFAIP6, TNNC1, TPD52L1, TSC22D3,
TSPAN13, TSPAN7, TSPYL5, TUBB2B, TXNIP, UCP2, UGCG, VAMP5, VLDLR, WASHC4, WLS, YTHDF1, ZNF91
